Organism: Homo sapiens
Source: Harmonizome dataset LINCS L1000 CMAP Signatures of Differentially Expressed Genes for Small Molecules
Set type: small molecule perturbation
Association: gene-small molecule associations by differential expression of gene following small molecule perturbation
Measurement: gene expression by L1000 assay

Increased expression (49):
ABCC3, AMIGO2, ANGPT1, ANGPTL2, BHLHE41, CADM1, CCNG2, CHMP4A, COL6A3, CRYBG1, CTSB, DEPP1, EGFR, FCGBP, FN1, GOLGA4, GPX3, HBP1, HMGCS1, ICAM1, ITPR3, KLF6, LAMP2, LDLR, LGALS3,
MACF1, MLPH, MTSS1, MYC, NEAT1, NOP53, NPIPB3, PECR, PRUNE2, RGCC, RNASET2, SLC17A5, SPARCL1, SQSTM1, ST6GAL1, SULT1C2, TMEM135, TPP1, TRIB1, VAT1, VPS41, VWF, WDR45, ZBED2

Decreased expression (52):
KRT5, NUP210, EZH2, ICMT, GCH1, RRM2, ALDH2, 1060P11.3, ZWINT, GSTA1, DONSON, ATAD2, GINS2, PRAME, POLE2, PCNA, CDC25A, MELK, CTPS1, MCM10, CDC7, GGH, JMJD6, MCM3, FKBP5,
MYBL2, GSTA4, FKBP11, ROBO1, MCM6, CENPU, PDIA3, HSPA14, USP1, MCM4, NUSAP1, PRKD3, TMPO, PARP2, PRPF4, CBFB, PLOD2, FGFR3, DTL, PCLAF, PSPH, HAT1, MYCBP, SLC7A1, UBR7,
RFC2, IGFBP2

Gene set: BRD-K69932463_AZD-8055_MDAMB231_24_h_1.11_um
